# betulinic acid-4101

Organism: Homo sapiens
Source: Harmonizome dataset CMAP Signatures of Differentially Expressed Genes for Small Molecules
Set type: small molecule perturbation
Association: gene-small molecule associations by differential expression of gene following small molecule perturbation
Measurement: gene expression by microarray

Increased expression (96):
PAOX GFER HSPA6 CLCN4 EMX1 TDRD12 DRP2 TESPA1 SUSD5 PIP FAM30A PDE11A SPRR2B AGT TBC1D2 MICAL2 SOX2 HOXD13 CDH15 ARSD MGAM RPS6 ABCA12 NOS1AP WNT8B
KRT37 PCDHB17P USH2A EYA2 MEF2D KCNE2 POU3F2 DUX4L8 TCL6 CLEC10A GPR75 PTH1R FOXRED2 LRIG1 POU6F2 FLT4 PACC1 ATP10A INTS15 JAG1 CCL22 SYNPO2L HTR7 AIF1 RS1
ALDH6A1 GJA8 CEMP1 INS FUT6 KCNA5 POM121L2 POLL ABO HGD CCR7 FABP1 PRDM2 PTPRN2 CACNA2D1 ARHGAP26 PBRM1 EGFL7 GJB3 RARA GALNT3 CR1 GHRH TRGV5 ZNF814
CCK SLC30A1 ITIH4 REG1A CSF1 RARB APP CYTH3 RIPOR2 BRINP2 ST8SIA1 ODAM CD52 DSCAM MAP4K1 ADAP1 TSPY1 IAPP SIGLEC7 APOC1 RGR

Decreased expression (98):
ETS1 ST3GAL5 ZBTB22 CLUHP3 ZNF227 KCNMB4 ISYNA1 BTBD8 LSM14B SLN GUSBP3 MYO1E PAX9 NOD1 ZNF358 ERF RRAGB FKBP5 INO80D FBXO31 CHRNA9 DCAF13 RAB3A ZNF446 MCC
PLEKHO1 IL17RB SAMSN1 WDR25 TNKS2 CNN1 SPRYD7 WDR76 FBXO22 AP1S1 FBXW7 BRIP1 HSD17B8 PLCD1 EYA4 GPRIN2 PRKAA2 TUBA3C TRMU MBTD1 NOL10 LMNB1 AAAS BAX HSF2BP
YY2 CHM DMBT1 PIP5K1A CLIC3 H4C5 SCYL2 PEX26 OR1D2 ARHGAP10 HIRA SSTR4 RPL23AP32 ERAP2 ERN2 LIG4 MMP9 GNAZ IFT140 KANSL1L PREX2 TNFSF13 PLEKHA2 IFI6 RPH3AL
SLC12A9 PXMP4 SELL PAK3 FBRS TNFSF15 MCTP2 CLDN11 C1orf105 ZNF76 ZNF749 TBC1D8B ARR3 PRSS22 CATSPERZ CUZD1 SCUBE3 ZBTB6 PIM2 MED31 ZNF549 ERO1B PWAR5
